AE-00-DK14_10uM
Homo sapiens, Harmonizome dataset NIBR DRUG-seq U2OS MoA Box Gene Expression Profiles

Dose=10uM, Tachykinin NK1 Antagonists;Tachykinin NK2 Antagonists (Novartis)

Set type: drug perturbation
Association: gene-drug perturbation associations by differential expression of gene following drug perturbation
Measurement: gene expression by RNA-seq

Increased expression (1):
RPS16
